Gene set: GSE157894 1 V 0 CYSTINE HUMAN
Species: Homo sapiens
Database: Enrichr library RummaGEO DrugPerturbations 2025
Study: GSE157894
Set type: genes differentially expressed after treatment with a drug or compound
Resource: https://rummageo.com/

Up-regulated or higher (1033):
CLASP2, PBX3, ECM1, PDPR, DACH1, CFAP54, ZNF710, MOV10, NETO2, TRAPPC1, PDIA6, SLC61A1, FMR1, KAT2A, COMMD7, MTMR6, TSC1, SLC39A10, CNTLN, F8A3, NDUFA8, RGMB, ERAP2, C19orf53, DNASE1L1,
ZNF655, ZNF140, PCDHB13, THNSL1, PCDHGB2, TGFBRAP1, SLC17A9, LOC112694756, PIGQ, AKR7A3, ATF6B, CASP4, LAMB3, SH3GLB1, BCL10, NKX2-5, BST2, KIF2A, STAU2, ZBTB33, GSTM1, ZEB1, ENTPD2, PPP3CA, SMYD5,
KDELR2, GFPT2, MED27, GPR3, PROX1, SPRYD4, MICU1, LEF1, PAFAH1B1, IMPDH1, PRKD3, GYS1, PPP2R1B, VCP, DGAT1, BAK1, ZNF394, ERCC1, NOL8, OSTM1, USB1, MAPKBP1, CDK12, TRMT6, TM4SF1,
ABCA2, SLC35A4, RARRES1, KCTD20, SMARCD1, IL17RC, SLC39A1, PSMB3, SNRNP25, ZFP37, ASB6, PKN1, ZNF571, RPS10, SHANK1, AGO2, TRUB2, DOCK11, ABL1, TUBB4B, PGAP6, MBOAT2, TOR4A, ZFYVE27, GTF3C5,
ZNF845, NXPH4, OXCT1, RTN4IP1, KCNH2, RPL8, GAS1, ZNF785, TBL1XR1, ZNF675, NANP, MRPL36, GSTO1, NEDD4, PMPCA, LRRC8A, IFT56, MECOM, CLPP, CAPZA1, LRP12, FLOT2, SQLE, GOLIM4, PHLPP2,
CRAT, DYNLRB1, TMBIM6, ITGB1, ZNHIT1, PTPN7, TMEM156, LPIN1, PCDHB14, PDIA4, QSOX2, CAST, PSMB4, RPP25, TRIP12, ZNF891, STRBP, RHOT2, VPS50, DGKE, CAP1, SLC39A13, GPATCH3, TAGLN, EVC,
LAMA1, FJX1, ABCA3, PCDHB3, NSFL1C, MBNL3, TFR2, BCAN, ACTN1, CGAS, TUSC1, ZNF432, ROBO1, NUCB1, NUS1, ST3GAL1, DLX1, SMURF2, SEMA3D, OGFR, RAD54B, PNPT1, COPS7A, LMO7, CCDC190,
RBM42, NPPC, DRAP1, ZNF268, RASA3, ORAI2, B4GALT6, CHAC2, ACSL1, CCND3, PRMT8, NEMP2, THNSL2, LYPLA2, ACTL10, SPSB1, UGT8, MCL1, WASHC5, CCDC136, JAZF1, RNASEH1, STK17A, STAT5A, CPNE3,
ACSL4, NOL6, NDOR1, MYO10, TXN2, ZNF681, ATL1, LMBR1, USP14, PAPOLA, WDR37, ZNF672, NELFB, TAF2, AQR, VAV2, NUP188, HSD3B7, HCFC1R1, NDUFV2, RAB33B, GTF3C4, NME4, SNRPB, GOLM1,
KCNAB2, PHETA2, PEA15, BMAL2, SIRT2, ZNF474, SEC24A, RIC8A, PKN3, TDP1, NT5DC2, C2CD2, AGBL2, ACOT2, ZNF253, TRAF5, CRMP1, SPOCD1, PLA2G15, POGLUT2, PPP1R3B, GPANK1, EMC3, SPOUT1, WDFY2,
CAND1, CHPF2, MKLN1, RIC1, APBB1, LTBP3, AXL, SDCBP, NSMAF, PODXL2, SH3D19, H2BC4, ITGB1BP1, BACE2, IPO4, ANTXR2, PPP1R3D, FXYD5, HSD17B14, UQCC5, ZNF578, TOR1B, CSNK1E, UFC1, CEP250,
DOCK4, FEZ2, YARS2, MLKL, URM1, CMTR2, NDUFA2, TOX4, ZNF10, ZNF107, ARF3, LLGL1, HPS3, SLC43A1, ZNF883, ALAD, ZNF284, ALDH1B1, CNTRL, SHPK, DOLK, STAT5B, AP4M1, RIOX1, PITRM1,
SUMO2, GATA4, SLC35E4, PPP1R18, TMEM109, ZC3H18, ITGAE, ZFP30, DCTN3, RECQL, ZBTB43, MED22, MTCL1, SEMA7A, AASS, EID2, PDCD1LG2, ZBTB34, LIMCH1, AMDHD2, ZNF175, NCBP1, EEIG2, TUBGCP4, IPO8,
FAM217B, TMEM203, AIDA, PLPP5, LNPEP, NOP10, ATP6V0D1, MTDH, RPL29, PRPF18, VOPP1, MAPKAPK2, RBM38, FASTKD5, FUT4, SLC71A1, TLR3, NOP9, LDLR, PLBD1, CERT1, CNBD2, GAS2L3, SF3B5, MTPN,
MYDGF, SH3BGRL3, SLC35G1, TNFSF8, HSD17B10, SCAMP5, TDRD7, PLCG1, STAMBPL1, EPG5, CUTA, GLRX, B3GAT1, THTPA, ANKRD13A, UAP1, SLC2A6, LARS2, SLC25A44, TGFB3, SPHK1, PLAUR, PHF14, GPR107, WDR62,
PCDH18, CERCAM, FUBP3, RPL7A, LYPD6, SLC35D1, MIMS2, ZNF189, IFITM2, SCAND3, GIGYF1, ZNF529, ESYT1, IFNAR2, PPP1R16A, PRADC1, SLC25A25, HEG1, RASL10B, CLEC1B, NDUFS2, FBXW2, ZDHHC18, PTPN1, MRPL15,
TOPBP1, SYNGAP1, CLCN7, PPY, SAT2, RALGDS, PLEKHG2, TRABD2A, MRPS14, MAPK8, ERAL1, AGPAT2, PSMA2, CCDC88A, GDF11, EFNA3, CDC42SE1, TMED5, CBR1, GABRB3, QARS1, AK1, OPLAH, MMAB, CLIC1,
SLC35B2, SAMHD1, PKM, ST6GALNAC6, ELL2, GLIPR1, UCK1, SLC35B4, NABP1, KAT2B, UXT, PPHLN1, SUSD1, PNMA2, ANO7, LPIN2, PCOLCE, DBNDD2, SMARCA2, HRNR, PCDHB8, CFAP45, IL7, MCTP1, SMTN,
CRLS1, PLAG1, GIT2, ANXA5, EMP1, MRPS2, ATP6V1C1, YTHDF3, PRAME, TBC1D13, TTR, SLC7A2, MICOS10-NBL1, PARP10, FKBP11, IL27RA, H2BC9, HOXC8, ITPR3, NAV3, GLRX3, CHD3, SLC25A1, PDS5B, GALNT11,
XPO7, RCHY1, ERCC3, PLEKHO1, ERCC5, PRXL2C, CORO1B, LSM8, IRX2, ARHGAP21, SH2B3, SACM1L, TGOLN2, ZNF419, SLC5A6, POLE4, VARS2, AKAP5, MTG2, PDE12, MMP14, POLR2J3, RBM14-RBM4, IRAK1, FOSB,
MAGED2, SH3BP5L, ATP6V1B2, CAPN15, EID2B, ADTRP, MOGAT2, GFM1, REEP2, DAPK1, H4C15, ZNF438, ARHGEF28, MX1, PARP14, FGFR1, SLC39A8, RILPL2, ACE2, TRPC4AP, DMRTA2, ADCY7, ZMYND19, STC1, LILRA5,
BABAM1, RTF1, RINT1, BEST3, ANXA6, H1-2, ZNF615, PPP1R11, FUBP1, DDAH1, SSR2, UBA1, RGS11, NUP205, ZNF775, NANS, CTSC, IFI16, PDE4D, DDX23, FMNL3, ARHGAP31, CFL2, MSI1, IL32,
AP2S1, ANGEL2, STARD13, LXN, TSLIG3A, SURF4, PRXL2A, TACR1, COMMD5, SARM1, IL13RA2, SLC38A5, NPTN, ERVK3-1, LTK, CALB2, PTDSS1, RAP1B, ABL2, CTTNBP2NL, EFNB2, DAXX, RUNX2, CDK5, SEMA4F,
RCC1L, ADAMTS9, SPRY4, RBPJ, STRIP2, HYCC2, GNPDA1, IKBIP, KIF7, SLC25A35, CDC123, CORO2B, DPM2, CTSL, DUSP7, GRN, PHF3, MSANTD3, PSMB7, GPC6, PSMD2, COMMD1, TMEM245, LMAN2, EXO5,
ZNF550, CRYZ, ZNF718, RNASE7, REXO4, STIP1, ANKRD44, SAMD4A, AP1S1, DNAJA1, RBM12, H2AC4, SLC4A2, B3GALNT1, ASB1, MAST4, MANSC1, SOAT2, CNPY4, LARGE1, STRADB, TUBA8, GNB2, ARHGAP22, SDC1,
CROT, LRRC8C, CCDC28A, PPM1J, MAPKAP1, FAM20B, STAT6, NEMP1, CIAO2B, SELENOT, ZNF329, SLC4A7, ZNF737, VEPH1, UAP1L1, SMAP1, EOGT, TOR1A, TOMM40L, CSE1L, LRRCC1, TAF13, NHLH2, ARHGAP9, ZFP69,
HERC6, CUL1, NFS1, CSK, ZNF429, GLS2, OBSL1, DNAJC30, ANKRD52, TGFB1I1, FOXN2, SPATA2, ZNF266, UBE3C, GNA15, BRK1, ARAP1, NUTF2, RABL6, TOR1AIP1, KCTD5, SLC7A6, ILDR2, NDUFAF1, FRS2,
POP7, PSMB6, PSME4, CCDC28B, NDUFB2, SLC31A1, FRMD6, CAPN2, OTULIN, MRS2, PCNX4, CD99, GMNN, RAB3IP, TRIP6, TYRO3, PDP2, MTFR1, LIX1L, DCAF13, ABCF2, CARD6, KCTD12, PPT2, ATAD3B,
PCDHGA5, SLC25A16, ZNF232, DPYSL2, DYNLL1, BEX5, MOSPD3, SLC35E3, RBM19, ARSJ, KMT2E, EEF1D, CASP3, ZNF254, HGH1, POLR2L, HOXD9, MARCKSL1, PPM1K, CMTM3, AP4B1, EXOC5, SRFBP1, TMEM115, FBXO11,
ALDH9A1, CD274, SLC2A10, HMSD, AKT3, TMEM41B, MRI1, COL27A1, LNPK, NUP153, SEC61B, AGMAT, SOWAHC, SENP1, CHML, PTPRA, POLR2J, PITX2, SERAC1, PSMD5, GSTM3, GAP43, MIGA2, GCFC2, ECHS1,
CADM1, FOXD1, DOK1, DGKI, LDHD, QNG1, CHIC1, SGIP1, STX4, TMEM234, DDRGK1, RAB8B, JUN, PSMD1, THAP11, CCRL2, FAH, STK4, GSPT2, RSBN1L, CNOT6L, PDRG1, MTFR1L, CACNA2D1, PEX5,
KBTBD8, PCDHB11, MGAT5, ASPHD1, SF3B3, ZNF260, TM4SF19, DNAJC5, CALU, MRPL39, PHYH, COPS4, NKX3-1, C1orf21, STUB1, ZNF844, GON7, ATP6V1H, ST6GALNAC4, G0S2, NPL, CCDC32, TTI1, SCARF1, DHCR24,
JSRP1, PYDC5, ZNF773, WDR54, SCCPDH, APOBEC3B, MAPK14, ARFGAP1, MRPL52, PROCR, ATP5MG, HMX3, RNASEH2C, ZNF738, GXYLT1, SPTAN1, NIBAN2, GLYR1, POMP, RBMXL1, EFTUD2, SLC37A1, NES, ENTPD7, ZNF462,
GCDH, TMEM38B, PIGN, PPP2R3C, LOC102724428, ZHX3, PIP4P2, ZNF605, NMI, RASA2, GLYCTK, TBC1D23, FRMD4A, MAP4K5, MT1M, HUNK, HSPA4L, PHTF1, SMAP2, ILK, SHC1, RABAC1, ACKR4, PSMB5, EXOC6,
HOXB2, CREB5, XYLB, CUL2, MAP3K20, GSTT1, EXTL2, TOMM34, SMAGP, CHMP7, SLC38A4, ZNF69, BDH1, RBPMS, PRDM8, GRINA, PYDC1, PTGR3, PSMC2, ASXL1, FXR2, OTUB1, TFPI, UBA6, BAX,
PLCXD1, COPS6, MRPL30, ETS1, MED12, SLC71A2, BHLHE41, PWWP2A, MFSD2A, SURF6, H3C7, DYRK2, BLVRA, HFE, CTSA, NAV2, ZNF556, ZNF26, ARMCX4, GTF3C6, TUBGCP2, F8A2, PRXL2B, HERC3, NTMT1,
KATNB1, ZNF440, CNTNAP1, EFL1, SLCO4A1, CDK17, DGKG, RASSF8, ERP44, C1orf52, MAPK9, ARFGEF1, MSH6, KREMEN2, TPP2, RIDA, USP20, BPNT2, TSFM, ZFP69B, HDAC9, IGF2BP3, KNL1, SKAP2, MGMT,
PIGT, TLE4, UBAP2L, KLHL14, PRMT6, DOCK8, SELENOM, SLC4A8, TEX10, DAPK3, ADAMTSL1, KLHL21, UCP2, MRPL16, NAGA, NCR3LG1, ANGPTL4, GALNT6, EPHX4, NUP214, TP53INP2, DHX9, FOXRED2, TCEAL1, TEX261,
BATF3, POLR3K, SNAPC4, BARHL1, EXOG, ZNF850, ACOT1, FKBP15, PPT1, NCS1, NUDC, AOX1, TMEM145, RAB14, FPGS, AHSA1, PGP, PFAS, PDLIM2, TIMP1, TAF9B, SLAIN2, ZNF506, RAB11FIP3, IKBKB,
FRAT2, WASHC2C, RABGEF1, SWAP70, GLMP, NDUFA3, TRIM3, CRY2, B4GALNT3, GAPDH, FASTKD4, FNIP2, RBM28, SERPINE1, ZNF491, EXOSC2, RNF25, CCNE2, TMUB1, ZGPAT, DLC1, ARL9, CBR3, LPCAT1, AGPAT1,
CSF1, CD68, ASAP2, TNNC1, DYRK3, TOGARAM1, INSIG1, TYK2, PPM1F, EFNA5, GUSB, MAPK3, SSR3, OAZ1, NACC2, ICAM2, TNFRSF14, PREB, TANK, PSMA7, FOXP1, SOS1, PRTFDC1, PIK3R3, FHOD1,
TRMT2B, SIPA1L1, CORO1C, ZHX1, SON, ICAM1, RNF185, PLCL2

Down-regulated or lower (1565):
AARS1, ABCB1, ABCC2, ABHD10, ABLIM1, ABLIM3, ACAD10, ACCSL, ACP6, ACSF2, ACSF3, ACSL5, ACVR2A, ACVRL1, ACYP2, ADAM19, ADAM9, ADAMTS10, ADAMTS14, ADAMTS7, ADAP2, ADD3, ADGRE2, ADGRF4, ADGRG1,
ADM, ADM2, ADO, AEBP2, AFAP1, AFAP1L2, AGAP1, AGAP2, AHR, AIG1, AKAP1, AKAP12, AKAP8L, AKIRIN2, AKTIP, ALDH1A3, ALDH3A1, ALDH3A2, ALDH3B1, ALOX15, ALOX5, ALPK2, ALPP, AMN1, AMZ2,
ANAPC16, ANK3, ANKEF1, ANKLE1, ANKMY1, ANKRD10, ANKRD11, ANKRD22, ANKRD29, ANKRD40, ANKS3, ANO8, ANO9, ANTXR1, ANXA1, ANXA3, ANXA4, AP1AR, AP1M2, AP1S3, AP3B1, AP3D1, AP4S1, APBB2, APOBEC3H,
APPBP2, AQP7B, ARAP2, ARC, AREG, ARFIP2, ARHGAP12, ARHGAP18, ARHGAP23, ARHGAP26, ARHGAP32, ARHGAP4, ARHGAP8, ARHGEF17, ARHGEF19, ARHGEF25, ARHGEF3, ARHGEF35, ARHGEF37, ARHGEF4, ARID3C, ARIH1, ARK2C, ARL14, ARL14EPL,
ARL4D, ARMC3, ARRDC2, ARRDC4, ARSD, ARSG, AS3MT, ASAH1, ASB18, ASB9, ASF1A, ASNS, ASPNAT, ASPRV1, ASRGL1, ASS1, ATAD1, ATE1, ATF3, ATMIN, ATP11A, ATP13A2, ATP2A3, ATP2B1, ATP2C2,
ATP6V1E2, ATP9A, ATRNL1, ATXN7L3, AVL9, B3GNT3, B3GNT7, B4GALNT1, B4GALT5, BACE1, BACH2, BAHCC1, BAIAP2L1, BANK1, BBC3, BBIP1, BBS5, BCAM, BCAS3, BCDIN3D, BCL2L1, BCL2L11, BCL9L, BEND6, BEST1,
BEX2, BFSP1, BICC1, BICDL2, BICRAL, BKGD, BMAL1, BMP1, BMP7, BMPER, BNIP3, BOD1, BORCS7, BPTF, BRINP3, BSPRY, BTBD2, BTF3L4, BTG1, BTN1A1, C18orf32, C19orf38, C1orf115, C1orf210, C1orf226,
C1RL, C3orf80, C5orf63, CA8, CAAP1, CAB39, CACNA1B, CACNA1G, CACNA1H, CACNA2D2, CACNA2D4, CALCOCO2, CALD1, CALHM2, CAMK2D, CAPNS1, CARD10, CARMIL1, CARS1, CASK, CBLN3, CBX4, CCDC110, CCDC120, CCDC187,
CCDC47, CCDC57, CCDC71L, CCDC9, CCDC92, CCDC9B, CCM2L, CCND1, CCNP, CCSER2, CD109, CD163L1, CD22, CD33, CD44, CD55, CDC42BPG, CDC42EP3, CDC42EP4, CDC42SE2, CDCP1, CDH15, CDH22, CDK13, CDK14,
CDK5R2, CDK5RAP3, CDKN1B, CDKN2A, CDSN, CEBPB, CEBPG, CEP170, CEP95, CERS4, CFAP20DC, CFAP263, CFAP418, CFAP46, CFAP57, CFAP68, CFAP73, CFAP92, CGGBP1, CGNL1, CHAC1, CHST11, CHST15, CHST2, CHST3,
CHSY3, CHUK, CIMIP2C, CIMIP6, CKB, CLASP1, CLBA1, CLCN3, CLCN4, CLDN10, CLDN2, CLDN7, CLDND1, CLEC18B, CLIP4, CLOCK, CLYBL, CMTM4, CNKSR1, CNKSR3, CNNM2, CNRIP1, CNTN1, CNTNAP3, COBL,
COCH, COL16A1, COL18A1, COL25A1, COL3A1, COL4A5, COL6A1, COL6A2, COX11, COX15, CPA4, CPE, CPLX2, CPNE8, CPOX, CPXM1, CRABP2, CRB3, CREB3L4, CRELD1, CROCC2, CRYBG1, CRYZL2P-SEC16B, CSAG1, CSAG2,
CSAG3, CSDE1, CSNK1D, CSTA, CTBP2, CTBS, CTC1, CTF1, CTNNA3, CTNND1, CUEDC1, CXXC4, CXXC5, CYP19A1, CYP1B1, CYP21A2, CYP27A1, CYP2C8, CYP2S1, CYP4F22, CYP4V2, CYS1, CYTH2, CYTH4, DCAF10,
DCBLD1, DCBLD2, DCLK1, DCST2, DCTN4, DDIT3, DDIT4, DDR1, DDX42, DDX60L, DEGS2, DENND1B, DENND1C, DENND2D, DEPTOR, DGCR2, DGKQ, DGLUCY, DHRS12, DIRAS1, DISP3, DKK4, DLG1, DMGDH, DMKN,
DNAAF9, DNAJA4, DNAJB11, DNAJC15, DNAJC16, DNAL1, DNAL4, DNER, DNM3, DNMBP, DOC2B, DOCK3, DOCK9, DOK7, DOP1B, DPY19L1, DPYSL4, DPYSL5, DRAM1, DROSHA, DSC3, DSE, DSG2, DSG3, DSPP,
DST, DTNA, DTX1, DUOX1, DUSP4, DUSP9, DYM, DYNLT2B, EBF2, ECHDC3, EDA, EDNRA, EEF1A2, EEIG1, EFNA1, EFR3A, EGFR, EHBP1, EHD2, EHF, ELAPOR2, ELAVL3, ELF3, ELF5, ELFN2,
ELMO3, ELOA, ELOVL5, EMC1, EMC10, EME2, EMILIN2, EMX1, EN2, ENAH, ENDOD1, ENDOV, ENOX1, ENPEP, ENPP5, ENTREP1, EOMES, EP300, EPAS1, EPB41L5, EPCAM, EPDR1, EPHA1, EPHA10, EPHX1,
EPHX2, EPM2AIP1, EPN3, EPS15, EPS8, EPS8L2, ERBB3, EREG, ERMP1, ERN1, ERRFI1, ERVMER34-1, ESPN, ESRP1, ESYT2, ETNK2, EVA1A, EVI5L, EXPH5, EZR, F11R, F2RL1, FAM107B, FAM110C, FAM135A,
FAM161B, FAM167A, FAM168B, FAM177A1, FAM184A, FAM20C, FAM220A, FAM227B, FAM3C, FAM43A, FAM50B, FAT1, FBN3, FBXL17, FBXO17, FBXO2, FBXO36, FBXO41, FBXW4, FBXW8, FDXR, FECH, FEM1B, FER, FERMT2,
FGD4, FGD6, FGF13, FGF21, FGFBP1, FGFR4, FGG, FHAD1, FHIT, FKBP1B, FKBP9, FN1, FNBP1, FNDC10, FNDC11, FOSL2, FOXA3, FOXC1, FOXN3, FOXO3, FOXQ1, FRAS1, FRMD5, FRZB, FSD1,
FSTL1, FSTL3, FSTL4, FTH1, FUCA1, FUOM, FUT1, FUT3, FUT6, FXYD3, FZD6, FZR1, GAA, GABARAPL1, GABRD, GABRG2, GABRP, GABRQ, GALNT10, GALNT12, GALNT3, GAREM1, GATA2, GBX1, GBX2,
GCA, GCC1, GCLC, GFY, GGCX, GGT7, GHRHR, GJA3, GJB2, GJB4, GJB5, GJD3, GLG1, GLIPR2, GLIS3, GLT8D2, GLYAT, GNA13, GNAI1, GNG7, GOLGA8M, GOLT1A, GPAT3, GPBP1L1, GPR15,
GPR179, GPR37, GPR39, GPR87, GPRC5A, GPRC5C, GPRIN1, GRAMD2A, GRB10, GRB14, GRB7, GRHL2, GRHPR, GRID1, GRK3, GRM4, GSE1, GSR, GSTA2, GSTO2, GSTZ1, GTSF1, GULP1, H1-0, H2AJ,
H6PD, HBG2, HCN4, HDAC4, HDAC6, HEATR6, HEYL, HFM1, HGD, HHEX, HHLA1, HIBCH, HIF1A, HINFP, HINT3, HKDC1, HLA-B, HLA-DQB2, HLA-DRA, HLA-DRB1, HLA-DRB3, HLCS, HLTF, HNF1B, HOMER1,
HOOK1, HOOK2, HOXB8, HOXB9, HOXC9, HRK, HS6ST2, HSFX3, HSH2D, HSPA2, HSPB8, HTR1B, HTR1D, HTR7, HTRA3, HYCC1, HYOU1, ICA1, ICE2, ID1, ID2, ID4, IER3, IER5, IER5L,
IFITM10, IFNGR1, IGF2, IGF2BP2, IGFBP5, IGSF11, IGSF9, IL18, IMPACT, INAVA, INHBE, INPP5F, INSIG2, INSL3, INTS2, INTU, IQCE, IQCF1, IRF6, IRS1, IRX3, IRX4, IRX6, ISCU, ISL2,
ISM1, ISYNA1, ITGA2, ITGA3, ITGA6, ITGB4, ITGB6, ITPRID2, ITPRIPL2, JAG1, JCAD, JDP2, JMY, JUND, JUP, KANSL1, KCNC3, KCNG1, KCNG3, KCNH3, KCNJ12, KCNK13, KCNMB4, KCNQ2, KCNS3,
KDM1B, KDM7A, KDR, KIAA0040, KIAA1671, KICS2, KIF13A, KIF20B, KIF21B, KIF26B, KIF5A, KIF5C, KIRREL2, KISS1R, KLF13, KLF14, KLF3, KLF4, KLF5, KLF6, KLF7, KLF9, KLHDC7A, KLHL2, KLHL24,
KLHL29, KLHL36, KLHL42, KLK5, KLK8, KLRC3, KLRC4, KLRC4-KLRK1, KRT18, KRT19, KRT222, KRT8, KRT80, KRT86, KRTAP5-1, KRTAP5-3, KRTDAP, KSR1, KSR2, L1CAM, L3MBTL3, LAMA5, LAMC3, LANCL1, LANCL3,
LAPTM4B, LARGE2, LGALS3, LGALS3BP, LGALS9, LHPP, LHX2, LHX5, LHX6, LIN7A, LINGO1, LIPH, LLGL2, LMNA, LMTK3, LMX1B, LPAR1, LPAR2, LPAR3, LPAR5, LRAT, LRATD2, LRBA, LRFN1, LRIF1,
LRP11, LRP1B, LRRC37A3, LRRIQ1, LRRN2, LSM14A, LSR, LTAP1, LTBP3, LTBP4, LTBR, LUM, LURAP1L, LY6G6C, LYNX1, LYPD6B, LZTS2, MACROD2, MADCAM1, MAGEA2, MAGEA2B, MAGEA3, MAGEA9, MAGEB2, MAGED4,
MAL2, MALL, MALT1, MAMLD1, MAN1A1, MAOA, MAOB, MAP1B, MAP3K2, MAP7, MAPDA, MAPK8IP1, MAPRE3, MARCHF6, MARCKS, MARK1, MARS1, MARVELD2, MARVELD3, MAVS, MB, MBNL2, MBTPS1, MCAM, MCC,
MDFIC, MDH1B, MED12L, MED13L, MEF2C, MEGF11, MEGF6, MELTF, METAP1D, METAP2, METTL15, METTL25B, MEX3C, MFAP2, MFSD11, MFSD6, MGAT5B, MIB2, MICAL2, MICU2, MID1IP1, MINDY4, MIPOL1, MISP, MKRN3,
MLF1, MLLT10, MLPH, MMACHC, MMP1, MMP15, MMP9, MOCS1, MORN1, MORN5, MPG, MPP7, MPRIP, MPZL2, MRAS, MRC2, MS4A15, MSI2, MSLN, MSN, MTCH1, MTCL2, MTERF1, MTHFD2, MTHFR,
MTNR1A, MTUS1, MTX3, MUC16, MUC4, MUSK, MVP, MXI1, MYCBP2, MYH10, MYH14, MYH15, MYL2, MYO18B, MYO1D, MYO1E, MYO3B, MYO5B, MYO5C, MYO6, MYOF, MYOM2, MYOM3, MYRF, MYZAP,
NALF2, NAPSA, NAT14, NAV1, NCF4, NDEL1, NDUFS4, NEBL, NEDD4L, NFATC2, NFE2L1, NFE2L2, NFIL3, NGFR, NHLRC1, NHS, NHSL1, NIBAN1, NKX1-2, NKX3-2, NKX6-1, NLRP1, NLRP2, NLRP5, NME5,
NOD2, NOG, NOMO3, NPNT, NPTXR, NQO1, NR1D2, NR1H3, NR3C1, NRIP1, NT5C2, NT5E, NTSR1, NUDCD3, NUP62CL, NXN, NXPH2, NYNRIN, OCLN, OCM, ODAD2, OGA, OGDHL, OLFM2, ONECUT3,
OR51B2, OR51B4, OR51B5, OR51I2, OSBPL3, OSBPL5, OSBPL6, OSGIN1, OSMR, OTC, OTUD7A, OVOL1, P4HTM, PACSIN1, PADI2, PADI3, PALLD, PANK1, PANX2, PAQR5, PARD6B, PARM1, PARP6, PATJ, PAX6,
PBX1, PCBP3, PCDH1, PCDH10, PCDHAC1, PCDHB16, PCK2, PCM1, PCOLCE2, PCSK9, PDCD4, PDE4A, PDE7B, PDE9A, PDGFA, PDGFB, PDIA5, PDLIM1, PDLIM3, PDLIM5, PDZD7, PDZD8, PEAR1, PEX6, PGAP3,
PHGDH, PI15, PICK1, PIK3R5, PIR, PITPNM3, PITX3, PKD2L1, PKIA, PKIB, PKMYT1, PKP3, PLA2G12A, PLA2G6, PLA2G7, PLAAT2, PLB1, PLCB1, PLCD3, PLCG2, PLCXD2, PLD3, PLEKHA1, PLEKHA7, PLEKHG4,
PLEKHH1, PLEKHH2, PLK2, PLOD2, PLPP6, PLS1, PLXNA3, PLXNB2, PM20D1, PMAIP1, PMS2, PNPLA1, PNPLA4, POGZ, POLL, POLR2A, POLR3E, POPDC3, POTEF, POU3F2, PPAN-P2RY11, PPARG, PPFIA1, PPL, PPM1H,
PPP1R13L, PPP1R14C, PPP1R1A, PPP1R1B, PPP2R3A, PPP3CA, PPP3CC, PRAF2, PRDM11, PREX1, PRG2, PRIMA1, PRKAA2, PRKAB1, PRKAR1A, PRKAR2B, PRKCA, PRKCH, PRKG2, PRKRA, PRNP, PROM1, PRPH2, PRR23D2, PRSS16,
PRSS8, PRUNE2, PSAT1, PSD3, PSTPIP2, PTEN, PTGS1, PTGS2, PTH2, PTK2B, PTP4A1, PTPN11, PTPN6, PTPRB, PTPRG, PTPRK, PTPRS, PWWP3B, PXDC1, PXDN, PXMP4, PYCR1, PYGB, PYGL, QKI,
QSOX1, QTMAN, R3HDM4, RAB10, RAB11FIP1, RAB11FIP4, RAB17, RAB25, RAB31, RAB6A, RAB6B, RAB7B, RABL2B, RAC2, RAD51AP2, RAET1L, RANBP17, RBBP8NL, RBCK1, RBM18, RBM20, RBM24, RBM47, RBMS1, RBPMS2,
RCAN2, RCN1, RDX, RECK, RECQL5, REEP6, REPS2, RET, RETSAT, RFLNB, RFTN1, RGCC, RGL3, RGPD8, RGS3, RGS6, RHBDD1, RHBDF2, RHOB, RHOBTB3, RHOD, RHOQ, RHPN2, RIBC2, RIOX2,
RIPK2, RIPK4, RNASEH1, RNF13, RNF141, RNF146, RNF149, RNF187, RNF207, RNF217, RNF223, RNF224, RNF43, RORA, RPE65, RPL17-C18orf32, RPRD1A, RPS6KA5, RPS6KB1, RRAGD, RSPH3, RSPO4, RTL10, RTL5, RTL8A,
RTL8C, RTN4RL1, RUNDC3B, RUNX3, RUSF1, RYBP, S100A14, S100A4, S1PR5, SACK1A, SAMD11, SAMD13, SBK1, SBK3, SBSN, SCAMP1, SCGB3A2, SCML2, SCN5A, SCNN1A, SCOC, SCRN1, SCYL3, SDC3, SDCCAG8,
SDR42E1, SDSL, SEC23IP, SEC63, SEL1L3, SELENOP, SEMA3B, SEMA3E, SEMA3G, SEMA5A, SEMA6B, SENP8, SERINC5, SERPINA5, SERPINB5, SERPINE2, SERPINF2, SERPINI1, SERTAD2, SESN2, SESN3, SETDB1, SFRP2, SFTPA2, SGMS1,
SGPL1, SH2D3A, SH2D5, SH3BP4, SH3BP5, SH3D19, SH3KBP1, SH3PXD2B, SH3RF1, SH3YL1, SHH, SHOC2, SHROOM2, SHROOM3, SHTN1, SIDT2, SIPA1L2, SIX1, SIX3, SKAP1, SLAMF8, SLC16A5, SLC20A1, SLC22A15, SLC22A17,
SLC22A5, SLC25A28, SLC25A30, SLC25A37, SLC27A6, SLC2A1, SLC30A1, SLC35A1, SLC35A5, SLC38A1, SLC38A10, SLC38A2, SLC38A3, SLC39A11, SLC3A2, SLC41A2, SLC44A2, SLC46A2, SLC4A3, SLC4A4, SLC52A3, SLC5A1, SLC6A17, SLC6A20, SLC7A11,
SLC7A5, SLC8A2, SLC9C1, SLC9D1, SLCO2A1, SLF2, SLFN5, SLIT2, SLPI, SLTM, SLX4IP, SMAD2, SMAD3, SMARCA1, SMARCAD1, SMIM14, SMIM20, SMOX, SMPDL3B, SMPX, SMTNL2, SNX18, SNX9, SOCS4, SOCS6,
SORL1, SOWAHB, SOX30, SOX4, SOX9, SP6, SP9, SPARC, SPEG, SPINT2, SPNS3, SPOCK2, SPOPL, SPPL2B, SPRR2D, SPTBN4, SPTLC2, SRD5A1, SRGAP2, SRGAP2B, SRMS, SRPX2, SSH1, SSTR5, ST14,
ST6GALNAC2, ST6GALNAC5, STC2, STK11IP, STK24, STK33, STK39, STMN2, STMN3, STN1, STOM, STON2, STX7, STXBP2, STYK1, SUCNR1, SUGCT, SULF2, SULT4A1, SUN1, SURF1, SUSD3, SYDE1, SYN2, SYNGR1,
SYNM, SYT1, SYT12, SYT13, SYT17, SYT3, SYT7, SYTL1, TAF1A, TBC1D19, TBC1D30, TBC1D5, TBC1D8, TBX18, TBX2, TBX5, TC2N, TCEA2, TCEA3, TCERG1L, TCF7L2, TCHH, TCIM, TCN2, TECTA,
TENT5A, TERF2, TES, TESMIN, TEX11, TEX30, TEX36, TFAP2E, TGFA, TGIF1, THRB, THSD4, TIMP2, TIMP3, TJP2, TJP3, TKFC, TLE6, TLK2, TLL1, TLR9, TLX3, TMC4, TMCC3, TMED10,
TMEM125, TMEM131, TMEM132B, TMEM151A, TMEM170A, TMEM170B, TMEM178A, TMEM184A, TMEM192, TMEM200B, TMEM254, TMEM51, TMEM59L, TMEM61, TMEM63C, TMEM92, TMOD3, TMTC4, TNFRSF18, TNFRSF19, TNFRSF21, TNFRSF6B, TNKS, TNNI1, TNNT2,
TNS1, TNS3, TNS4, TOB1, TOMM20, TP53, TP53I11, TP53INP1, TPD52L1, TPM2, TPPP3, TRAPPC6A, TRAPPC6B, TRIB1, TRIB3, TRIM10, TRIM15, TRIM16, TRIM25, TRIM54, TRIM72, TRIM8, TRIM9, TRIML2, TRIOBP,
TRNP1, TRO, TRPC1, TRPV1, TRPV4, TSC22D1, TSC22D3, TSEN15, TSG101, TSPAN13, TSPAN14, TSPAN15, TSPAN18, TSPAN5, TTC13, TTC19, TTC39A, TTC7B, TTLL6, TUBB3, TUBB4A, TUBB6, TUBE1, TWIST1, U2AF1L4,
UACA, UBA2, UBAC2, UBE2E2, UBE2H, UBE2O, UBFD1, UBL4A, ULBP1, UNC13A, UNC13D, UNC5B, UNC93B1, UPK1A, UPK1B, UPK3B, UQCC6, USH1G, USP25, USP43, USP53, VAMP8, VANGL1, VANGL2, VASH1,
VAV1, VCAN, VCL, VDR, VEGFA, VGF, VGLL4, VPS35, VPS35L, VPS41, VPS4B, VSIR, VTA1, VTCN1, VTI1A, VWA7, WASF1, WASF3, WASHC1, WDR11, WDTC1, WIPF3, WNT10B, WNT3A, WNT5A,
WNT7B, WNT8B, WNT9A, WNT9B, WTIP, WWOX, XBP1, XKRX, XPC, XPOT, XYLT1, YAP1, YTHDC2, ZBBX, ZBED2, ZBTB10, ZBTB12, ZBTB5, ZBTB7B, ZBTB7C, ZC3H6, ZCCHC14, ZCCHC8, ZDHHC23, ZFAND1,
ZFAND4, ZFPM1, ZFR, ZIC5, ZMIZ1, ZMIZ2, ZMYM4, ZNF134, ZNF185, ZNF217, ZNF280B, ZNF304, ZNF33B, ZNF365, ZNF385B, ZNF41, ZNF428, ZNF469, ZNF512B, ZNF518A, ZNF518B, ZNF554, ZNF586, ZNF608, ZNF620,
ZNF664, ZNF674, ZNF711, ZNF768, ZNF770, ZNF804A, ZNG1B, ZNG1E, ZNRF1, ZRANB1, ZRANB3, ZSWIM7, ZXDA, ZYG11A, ZZZ3
